CPC006 HCC515 6H-BRD-A36630025-0.35
Homo sapiens, Enrichr library LINCS L1000 Chem Pert

Set type: genes differentially expressed after treatment with a drug or compound
Resource: https://clue.io/

Up-regulated or higher (73):
CFH ATP2B3 IGHM CCR9 PTPRF TMEM230 HSPH1 DICER1 CDC14B HEMK1 BAP1 APOE DHRS12 DYNC1LI1 ATP13A3 AKT3 JMJD7 HYMAI CASP10 AURKA C6orf62 GP9 CCDC59 ANO10 HADHB
DNTTIP2 CAB39 ICOS APMAP LAP3 MELK BFSP2 CEP104 MOG GALNS HOMER2 GPR22 CDC40 CDC42BPA LIPA GTF2E2 AQP1 ATG9A NOP14-AS1 CCHCR1 USP22 GPR107 AFF1 CREB3L1 UBQLN2
GNAI3 CD24 UTP14A TCOF1 ABRAXAS2 CNPPD1 ENPP1 SYK DNAJC24 C11orf71 UBE2C AP2S1 DSG2 GNPDA1 BSPRY CACNA1I PRCP BTN2A2 IDH1 CASKIN2 SH3BP5 SESN1 DGCR11

Down-regulated or lower (97):
GRN, CX3CR1, ADD3, ZFAND5, ZSCAN12, GRIN1, AGK, FOXF1, KCNJ5, PPID, CUL9, IQCH, IKBKE, RASGRP2, FZD2, NTRK2, CRHR1, ARHGAP28, MYO10, DEFB1, CAMK2B, CUL4A, RITA1, BTNL3, DUT,
ZNF79, ANK3, CD36, ADAM17, IL4R, ADAM28, PPP1R7, CRYGB, WASHC4, DPM3, CTIF, PHKG2, BET1, GRM1, CLU, CACNB1, FARSA, CDHR1, PRR5, GLRX, ADRA1A, ATP5MJ, MIA2, CHD7, ZNHIT2,
AKIRIN2-AS1, PPWD1, CUL4B, ZNHIT6, FDFT1, EBNA1BP2, ARFIP2, MFNG, PRKCI, SYNGR3, ARHGEF6, CD300A, QTMAN, NR4A3, PDHX, AKAP5, ANXA2P2, ZNF783, CREB1, PTPN13, SNHG20, NRIP3, RAC2, GSTZ1, AP3S2,
RIMBP2, AOAH, DTX2, ACTG1, CRYGC, DAXX, CYB5B, ZNHIT3, ACKR1, CTRB2, ETFB, COQ8A, GABRR2, NPC1, FFAR2, GATA2, ANAPC13, GAR1, ENSA, SGF29, CENPE, CROCCP3
